Gene list: CPC006 VCAP 6H-pp-30-11.1
Species: Homo sapiens
Database: Enrichr library LINCS L1000 Chem Pert
Set type: genes differentially expressed after treatment with a drug or compound
Resource: https://clue.io/

Up-regulated or higher (94):
- ACSBG1 (acyl-CoA synthetase bubblegum family member 1)
- ACSF2 (acyl-CoA synthetase family member 2)
- ADD3 (adducin 3)
- AFF1 (ALF transcription elongation factor 1)
- AFM (afamin)
- AGO1 (argonaute RISC component 1)
- AKAP13 (A-kinase anchoring protein 13)
- AKR1C3 (aldo-keto reductase family 1 member C3)
- ALOX5AP (arachidonate 5-lipoxygenase activating protein)
- ALPK1 (alpha kinase 1)
- APIP (APAF1 interacting protein)
- APOE (apolipoprotein E)
- AQP5 (aquaporin 5)
- ARMC8 (armadillo repeat containing 8)
- ASB8 (ankyrin repeat and SOCS box containing 8)
- ATP2A3 (ATPase sarcoplasmic/endoplasmic reticulum Ca2+ transporting 3)
- ATP6V0A1 (ATPase H+ transporting V0 subunit a1)
- BCAP29 (B cell receptor associated protein 29)
- BLTP1 (bridge-like lipid transfer protein family member 1)
- BMP3 (bone morphogenetic protein 3)
- BTD (biotinidase)
- C14orf93 (chromosome 14 open reading frame 93)
- C2orf72 (chromosome 2 open reading frame 72)
- CACTIN (cactin, spliceosome C complex subunit)
- CALU (calumenin)
- CAPN1 (calpain 1)
- CAPN10 (calpain 10)
- CASP6 (caspase 6)
- CCDC144A (coiled-coil domain containing 144A)
- CCL18 (C-C motif chemokine ligand 18)
- CCNA2 (cyclin A2)
- CENPN (centromere protein N)
- CEP68 (centrosomal protein 68)
- CHRNA2 (cholinergic receptor nicotinic alpha 2 subunit)
- CILP (cartilage intermediate layer protein)
- CLCN7 (Cl-/H+ antiporter 7)
- CLEC4A (C-type lectin domain family 4 member A)
- CLU (clusterin)
- CNPY2 (canopy FGF signaling regulator 2)
- COL19A1 (collagen type XIX alpha 1 chain)
- COL4A3 (collagen type IV alpha 3 chain)
- COMT (catechol-O-methyltransferase)
- COPS8 (COP9 signalosome subunit 8)
- COPZ2 (coat protein complex I subunit zeta 2)
- COX7A2 (cytochrome c oxidase subunit 7A2)
- CPNE3 (copine 3)
- CRYZ (crystallin zeta)
- CUL4A (cullin 4A)
- DDR2 (discoidin domain receptor tyrosine kinase 2)
- DECR2 (2,4-dienoyl-CoA reductase 2)
- DHRS2 (dehydrogenase/reductase 2)
- DPYD (dihydropyrimidine dehydrogenase)
- DST (dystonin)
- ECPAS (Ecm29 proteasome adaptor and scaffold)
- EGFR (epidermal growth factor receptor)
- ELAVL4 (ELAV like RNA binding protein 4)
- ENSA (endosulfine alpha)
- ETV2 (ETS variant transcription factor 2)
- EVI5 (ecotropic viral integration site 5)
- FGFR3 (fibroblast growth factor receptor 3)
- FLAD1 (flavin adenine dinucleotide synthetase 1)
- FLT1 (fms related receptor tyrosine kinase 1)
- GABRR2 (gamma-aminobutyric acid type A receptor subunit rho2)
- GART (phosphoribosylglycinamide formyltransferase, phosphoribosylglycinamide synthetase, phosphoribosylaminoimidazole synthetase)
- GNAT1 (G protein subunit alpha transducin 1)
- GSTZ1 (glutathione S-transferase zeta 1)
- GTPBP8 (GTP binding protein 8)
- HHEX (hematopoietically expressed homeobox)
- HK2 (hexokinase 2)
- IGHM (immunoglobulin heavy constant mu)
- KBTBD11 (kelch repeat and BTB domain containing 11)
- KCNK15 (potassium two pore domain channel subfamily K member 15)
- KDSR (3-ketodihydrosphingosine reductase)
- KRT10 (keratin 10)
- NAXD (NAD(P)HX dehydratase)
- NEU2 (neuraminidase 2)
- NOTCH1 (notch receptor 1)
- NPHP4 (nephrocystin 4)
- NRF1 (nuclear respiratory factor 1)
- NUP153 (nucleoporin 153)
- OR10J1 (olfactory receptor family 10 subfamily J member 1)
- PKIG (cAMP-dependent protein kinase inhibitor gamma)
- PLS1 (plastin 1)
- PPP2R5B (protein phosphatase 2 regulatory subunit B'beta)
- PRB1 (proline rich protein BstNI subfamily 1)
- PRP4K (pre-mRNA processing factor kinase PRP4K)
- PSMC6 (proteasome 26S subunit, ATPase 6)
- RNH1 (ribonuclease/angiogenin inhibitor 1)
- SASH3 (SAM and SH3 domain containing 3)
- SFN (stratifin)
- UBR5 (ubiquitin protein ligase E3 component n-recognin 5)
- ULK2 (unc-51 like autophagy activating kinase 2)
- ZSCAN18 (zinc finger and SCAN domain containing 18)
- ZWILCH (zwilch kinetochore protein)

Down-regulated or lower (49):
- RFX5 (regulatory factor X5)
- KCNJ12 (potassium inwardly rectifying channel subfamily J member 12)
- DPP6 (dipeptidyl peptidase like 6)
- CHI3L1 (chitinase 3 like 1)
- DYNC1I1 (dynein cytoplasmic 1 intermediate chain 1)
- HTR3A (5-hydroxytryptamine receptor 3A)
- ERVMER34-1 (endogenous retrovirus group MER34 member 1, envelope)
- SESN1 (sestrin 1)
- LRP10 (LDL receptor related protein 10)
- GBP1 (guanylate binding protein 1)
- FKBP4 (FKBP prolyl isomerase 4)
- LPGAT1 (lysophosphatidylglycerol acyltransferase 1)
- URI1 (URI1 prefoldin like chaperone)
- AIP (AHR interacting HSP90 co-chaperone)
- DYRK1B (dual specificity tyrosine phosphorylation regulated kinase 1B)
- ANXA5 (annexin A5)
- LDHC (lactate dehydrogenase C)
- DHX29 (DExH-box helicase 29)
- CTTN (cortactin)
- AKR1C1 (aldo-keto reductase family 1 member C1)
- CCDC93 (CCC complex scaffolding subunit CCDC93)
- NRCAM (neuronal cell adhesion molecule)
- VAT1 (vesicle amine transport 1)
- GABRQ (gamma-aminobutyric acid type A receptor subunit theta)
- CHMP6 (charged multivesicular body protein 6)
- FGF5 (fibroblast growth factor 5)
- MTNAP1 (mitochondrial nucleoid associated protein 1)
- KXD1 (KxDL motif containing 1)
- ANKEF1 (ankyrin repeat and EF-hand domain containing 1)
- SEC22B (SEC22 homolog B, vesicle trafficking protein)
- ATP2C1 (ATPase secretory pathway Ca2+ transporting 1)
- BEX4 (brain expressed X-linked 4)
- EED (embryonic ectoderm development)
- MRPL19 (mitochondrial ribosomal protein L19)
- CREBL2 (cAMP responsive element binding protein like 2)
- GRIN2C (glutamate ionotropic receptor NMDA type subunit 2C)
- KLHL21 (kelch like family member 21)
- GAD1 (glutamate decarboxylase 1)
- HPX (hemopexin)
- DOC2B (double C2 domain beta)
- RFC2 (replication factor C subunit 2)
- GOLPH3 (golgi phosphoprotein 3)
- B9D1 (B9 domain containing 1)
- CALU (calumenin)
- XPO7 (exportin 7)
- RBM15B (RNA binding motif protein 15B)
- CROCC (ciliary rootlet coiled-coil, rootletin)
- NPC1 (NPC intracellular cholesterol transporter 1)
- TIMM9 (translocase of inner mitochondrial membrane 9)
